# SLC12A7

Organism: Homo sapiens
Source: CM4AI KOLF21J CRISPRi Gene Perturbation Atlas, Harmonizome

Up-regulated genes (195):
ADAP1 TMEM271 NRL C16orf78 C20orf204 TMEM235 SIRPG OLIG2 UPK1A SLC25A31 SRGN DEFB131A CBLN3 LMX1B WNT16 TOX3 DNAJB13 MEGF9 IL27 LRRC71 SCIN IGIP ANGPTL6 FZD7 MIP
NDP ST6GALNAC1 TRPV6 FOXJ1 LAMP1 TCF21 MGAT2 PSKH2 RBM27 FMO2 PAX7 CLEC4G DMBX1 HTR1B IMPG2 GPC3 YWHAB ATG16L2 GPR83 ZNF98 KCNA6 TECRL LOC124900192 BEST1 SLC39A4
SPINT4 CIMAP1D NPNT CRB3 CBX8 MZB1 AHRR LEP DNAAF6 CX3CR1 IL15RA DHH IRAG2 PGR ENTPD8 BDKRB1 PCDHGB3 CMTM5 ADRA1B COL15A1 TEKT5 PKD2L1 SPDYE3 HS2ST1 LRR1
FAM177B RNASE6 CFAP184 PABPC1L GPR157 PRSS53 TTC22 TACSTD2 CIROP EPCIP TMEM184A TRAF3IP3 PIWIL1 ADAM18 GSTO2 TMPRSS3 CNR2 NTSR2 BLTP1 PSTPIP1 LCT SPDYE5 LHX6 MRLN USP13
RSPRY1 C1orf122 SLC15A5 RP1 EMILIN1 ABHD15 NFE2 PER2 VWC2L PSMC2 SCCPDH DEPP1 PLEKHG7 SPATA22 FPR2 DMP1 GMFG SELP ABHD1 OR52H1 PDE1B NPM2 MUC22 ADH7 IZUMO4
NOBOX SYT5 CELA1 SRPRB WFDC8 C11orf16 LYZ ARHGAP36 PGBDF EPN3 SIGLEC5 NR0B1 CD34 P2RY13 ADAMTS3 TLE7 SLC22A8 FAM167A UMOD OR9Q1 TRIM15 KCNJ12 HNF1A CCNB3 DYNAP
OR1D2 SELPLG HSPB9 CFAP52 SLC7A11 SCGN PRDM1 ARRDC3 USP30 GJD2 GFPT2 ANKRD55 PPIB H2AC19 CTSS FPR1 RBP1 SOFU1 LIFR CLEC4D POLR2I PIP TSPAN8 HTR3E GCC2
GATA1 ADGRG3 LY96 FETUB PLA2G4E MYBPC1 SERPINB2 HSD17B13 SLITRK1 KLK3 DDIT4 PITX3 WFDC9 SPZ1 MEI1 DDX60 TLX1 ABCG5 MTCL3 NSD3
